Set: BRD-A24396574_celastrol_HME1_3_h_3.33_um
Species: Homo sapiens
Database: Harmonizome dataset LINCS L1000 CMAP Signatures of Differentially Expressed Genes for Small Molecules
Set type: small molecule perturbation
Association: gene-small molecule associations by differential expression of gene following small molecule perturbation
Measurement: gene expression by L1000 assay

Increased expression (32):
1060P11.3, ARG2, ASNS, ATF3, BEX3, CHAC1, CYP1B1, DDIT4, DEPTOR, DUSP1, EGR1, FBLN1, FOS, FOSB, GADD45B, GDF15, HBB, HSPA1A, IER2, IGFBP6, IGL, JCHAIN, KLF2, KLF4, MAP3K5,
MB, PEG10, PLAC8, RUNX1T1, SLC1A1, TRIB3, TSC22D3

Decreased expression (64):
THBS1, MACIR, FCER1G, NRIP1, MEX3C, ELL2, YTHDF1, CXCL3, SMAD7, ICAM1, SDC4, TPM4, MARCKS, DCK, DHX15, VCAM1, CSGALNACT2, MAFF, KRAS, S100A2, ITGAV, TACSTD2, BHLHE41, AMIGO2, LTBP2,
LRRFIP1, INHBA, BGN, FOLR1, UFM1, NET1, UBE2D3, GLIPR1, GALNT1, CBLB, ACKR3, HOXC10, FN1, CXCL1, ETS1, PDGFA, HMOX1, CD24, NFKB1, S100A8, CDV3, UBA6, MMP9, SNAP25, SPHK1,
RBM3, MAP7, PCDH7, CCL20, UGDH, WT1, PPIF, MICAL2, CD59, TNFAIP3, RELB, CTSV, CXCL8, DUSP14
